# Aflatoxin B1-0.3 mg/kg in CMC-Rat-Liver-3d

Organism: Rattus norvegicus
Source: Enrichr library DrugMatrix
Set type: genes differentially expressed in rat or human cells and tissues after a compound
Resource: https://ntp.niehs.nih.gov/drugmatrix/

Up-regulated or higher (320):
Smpd1, Glrx3, Cops4, Lhpp, Dio1, Dnpep, Nme1, C9, Ltap1, Mcee, Sert1, Selenof, Parp16, Ubxn6, Acad8, Cyp4f6, Nit2, Cox5a, Hspe1, Atp5pb, Cyp2c11, Atp6v1f, Ttc23, Tmbim6, Ube2b,
Rps19, Eif4a1, Abcc2, Stradb, Crot, Clu, Mtarc2, Enc1, Cdv3l1, Npc2, Grpel1, Rhoc, Pawr, Hmgn1, Rpl39, Gstm1, Gsta3, Echs1, Dstn, Rps17, Iah1, Pdlim1, Chka, Cnot7, Rpl6, Pbld1,
Hspb8, Hrg, Mrpl53, Acaa2, Naxe, Cdh17, Plk2, Tsc22d3, Minpp1, Ldha, Dpys, C18h18orf32, Eef1b2, Mrps23, Mpst, Hprt1, Irf2bpl, Tent2, Etf1, Tmem205, Pah, Slc22a7, Slc22a1, Mrfap1, Ndel1,
Crym, Sertad1, Cfi, Csad, Nr1h4, Cpn1, Cpb2, Col18a1, Mgmt, Mrps7, Lurap1l, Nsmf, Fmo3, Ccng1, Baat, Jun, Cdc42, C9h2orf69, Pold4, Orm1, Sorbs2, Cyp2c22, Pon1, Slc2a2, Trib1,
Slc38a2, Hhex, Epb41l5, Pgam1, Slc38a4, Rps6, Acsl3, Hacl1, Acaa1b, RGD1565889, Cd63, Ube2f, Churc1, Gckr, Cd74, Nudt14, Herpud1, Ndufa3, Dusp11, LOC302085, Ugt2b15, Tsc22d1, Nme3, Mtarc1, Nit1,
Klf9, Btg2, Gc, Pgrmc1, Fbxw5, Tceal9, Gnpnat1, Cela1, Serpind1, Sumo3, Amacr, Pnrc1, Pttg1ip, Hmgcr, Psma2, Urah, Slc27a2, Puf60, Psme1, Pacc1, Prdx2, H1f0, C5h1orf210, Exosc4, RT1-Da,
Gstp1, Nudt4, Serpina3n, Use1, Rps15, Ccdc126, Zfp354a, Sult1e1, Serpina11, Ldhd, Foxa2, Insig2, Rps10, Rgs2, Cp, Myh9, Alb, Rmnd5a, Gars1, Atp5mc2, Nhej1, Sparc, Ctsl, Mrps25, Klf6,
Psmb9, Vps25, Plekhb1, Eef2, Hnrnpk, Dus1l, Cops9, Atp5po, Tpt1, Cstb, Psma6, Bsg, Vmp1, Sec22b, Nfe2l2, Tfrc, Itih3, Copa, Akr1d1, Tnfrsf9, Serf2, RGD1561181, Hectd1, Polr2i, Plrg1,
Ccs, Adamts1, Rpl10, Suclg1, Thnsl2, HIST1H4B, Itm2c, Guk1, Slc25a25, Gsta2, Cisd1, Wbp2, Adi1, Atp6v0b, Atf3, Serpina7, Cyp2e1, RGD1565157, Nherf1, Slc22a18, Ei24, Hp, Gamt, Slc25a10, Dnase1l3,
Prph, Mat2b, Mpc1, Osbpl9, Taldo1, Crem, Cope, Apoa1, Serp1, Uso1, Cib2, Cyp51, Psmb3, Nek6, Nek7, Ivns1abp, Fam162a, Tacr1, Net1, Ifrd1, Skap2, C1h11orf58, Pccb, Ugdh, Pkdcc,
Cdkn1c, Nedd8, Plg, Cd302, Rdh5, Prdx1, Zfp36, Dusp3, Cyb5a, Psmc1, Cth, Ndufb11, Hao2, Rpl32, Gadd45a, Psmb7, Rps11, Cpeb4, Vdac2, Ephx1, Cebpd, Ces1c, Slc3a2, Gck, Vps36,
Azgp1, Hsd3b7, Phlda3, Zfp36l1, Cycs, Napa, Tbca, Lcat, Abcb11, Akr1a1, Eif2s1, Ndufb8, Dhrs3, Ubqln1, Alad, Gusb, Apoe, Tprg1l, Pck1, Mgat4b, Plaat3, Pgrmc2, Gk, Enpp2, Tcea3,
Psmc2, Rab11a, Lyve1, Papolb, Akr7a3, Cdkn1a, Cr1l, Sulf2, Sdhb, Pemt, Sar1b, Slc39a4, Tm4sf4, Tgm2, Fh, Bax, Sephs2, Clk4, Fabp7

Down-regulated or lower (280):
Rack1 Sdc2 Abat Oas1k Hsd17b2 Itih4 Rpl12 Gstt3 Cd14 Slc10a1 Mgst1 Pabir1 Vtn Fabp1 Pmvk Polg2 Sts Cyp3a9 Ppp1r3c Ran Acp6 Cyp2f4 Cbs Rbbp7 Lypla1
Glod5 Nipsnap1 Mrps5 Pex5 Hmga2 Pecr Osgin1 Ddx6 Pts Ctss Popdc2 Acss2 Rbp1 Nptxr Kank1 Kcna2 Carhsp1 Acly Ece1 F10 Gls2 Tmem14c Cyp2a2 Otc Eci3
Inmt Plbd2 Hand1 Csrp1 Marchf6 Snrnp25 Aldh6a1 Sod2 Atp5f1a Vdac3 Cept1 Uqcrh Enpp3 Nlgn2 Aadat Pmpca Rab5if Ppa1 Acads Dhtkd1 Decr1 Rnase4 Cyp7a1 Capn15 Adhfe1
Apcs Rdh11 Kmo Rps8 Tardbp Lipc Dpyd Hadh Prr14 Ak2 Tmed9 Fmo5 Hsd17b10 Ctsh Kynu Gabarap Icam1 Pcbp1 Fcna Ppif Akr1c14 Acat1 Fasn Tst Aox1
C17h6orf62-ps1 Esd Cyp3a23-3a1 Faap24 Ftcd Acy1 Vps51 Psma5 Pfkfb1 Phb2 Rps7-ps20 Mrps35 Stac3 C4bpb Bckdhb Selenop Rida Rpl10a Aldh3a2 Ahcy Depp1 Mrps27 Slc40a1 LOC120101643 Timm8a1
Etfb Comt Stat2 Pnp Mif Prdx4 Rpl35a Inpp5d Man1a1 Slc38a3 Slc19a2 Papss2 Vegfa Kdelr2 Zfhx4 Mbl1 Vkorc1 Hspa8 Psmb4 C3 HSD3B Shmt2 Fmo1 Nupr1 Ebp
Sult1a1 Gbe1 Rpl29 Apoa2 Plpp3 Tcp1 As3mt Fetub Mat1a Apoa5 Fads2 Acox1 Os9 Aspg Ttn Abhd14b G6pc1 Lage3 Cyp3a18 Nt5e Scarb1 Dusp7 Stmp1 Srd5a1 Mdh2
Ddc Fads1 Ephx2 Cdo1 Sigmar1 Glyatl2 Adora3 Sike1 Me1 Banf1 Ang Nsdhl Abcb6 Pdia4 Prxl2b Atp5mf Diaph1 Adh1c Dhrs1 Sc5d Ldhal1 Clp1 Macrod1 Lrp1 Nlrp6
Serpina10 Tmem150a Ehhadh Pxmp4 Havcr1 Kdelr1 C10h5orf15 Snw1 Arf4 Slc6a13 Ncln P4hb C2 Abcc6 Ybx3 Bkgd Adtrp Ndufs2 Fth1 Ibsp Cxxc5 Tgoln2 C1qb Serpina3c G0s2
Grhpr Haao Serpina3m Ccl6 Prodh1 Oaf Cyp1a2 Atp5mc3 Cxcl12 Cdc50a Inhbe Ndufb5 Mvd Avpr1a Uox Mst1 Sds Sult2a1 Oplah Hnrnpm Mogs Clec4f Ca3 C1qc Glul
Tmem176a Rcbtb2 Msmo1 Nop10 Ethe1 Pdia3 Mxd4 Pxmp2 Hsd17b6 Mrpl41 Gnmt Cavin3 Sub1 Tmem254 Lamtor2 C1qa Rps20 Akap4 Dgat2 Rbis Acsl1 Rpl23 Timm10 Map2k5 Psma4
Irak1 Agpat2 Cyp2c6 Immt Apoc1
